Organism: Homo sapiens
Source: Enrichr library LINCS L1000 Chem Pert
Set type: genes differentially expressed after treatment with a drug or compound
Resource: https://clue.io/

Up-regulated or higher (28):
- ADCY1 (adenylate cyclase 1)
- ALDH2 (aldehyde dehydrogenase 2 family member)
- ARMCX2 (armadillo repeat containing X-linked 2)
- BHLHE41 (basic helix-loop-helix family member e41)
- CEBPD (CCAAT enhancer binding protein delta)
- CHI3L1 (chitinase 3 like 1)
- COL6A1 (collagen type VI alpha 1 chain)
- COL9A3 (collagen type IX alpha 3 chain)
- CSGALNACT1 (chondroitin sulfate N-acetylgalactosaminyltransferase 1)
- FAM13A (family with sequence similarity 13 member A)
- GOLM1 (golgi membrane protein 1)
- ITGA10 (integrin subunit alpha 10)
- KYNU (kynureninase)
- LGALS8 (galectin 8)
- MATN2 (matrilin 2)
- MBNL2 (muscleblind like splicing regulator 2)
- NPY (neuropeptide Y)
- PSD3 (pleckstrin and Sec7 domain containing 3)
- PTN (pleiotrophin)
- QPRT (quinolinate phosphoribosyltransferase)
- RPS11 (ribosomal protein S11)
- SELENOP (selenoprotein P)
- SERINC5 (serine incorporator 5)
- SIRT3 (sirtuin 3)
- SLC5A3 (solute carrier family 5 member 3)
- TIAM1 (TIAM Rac1 associated GEF 1)
- TIMP4 (TIMP metallopeptidase inhibitor 4)
- TXNIP (thioredoxin interacting protein)

Down-regulated or lower (30):
- AMIGO2 (adhesion molecule with Ig like domain 2)
- BASP1 (brain abundant membrane attached signal protein 1)
- CAV1 (caveolin 1)
- CD69 (CD69 molecule)
- CDC25A (cell division cycle 25A)
- CEACAM6 (CEA cell adhesion molecule 6)
- COL15A1 (collagen type XV alpha 1 chain)
- CXCL9 (C-X-C motif chemokine ligand 9)
- DACH1 (dachshund family transcription factor 1)
- DDIT4 (DNA damage inducible transcript 4)
- EFEMP1 (EGF-like fibulin extracellular matrix protein 1)
- HACD3 (3-hydroxyacyl-CoA dehydratase 3)
- LGALS1 (galectin 1)
- LGR5 (leucine rich repeat containing G protein-coupled receptor 5)
- MAP7 (microtubule associated protein 7)
- MAT2A (methionine adenosyltransferase 2A)
- MTERF3 (mitochondrial transcription termination factor 3)
- NETO2 (neuropilin and tolloid like 2)
- PCSK6 (proprotein convertase subtilisin/kexin type 6)
- PLEKHF2 (pleckstrin homology and FYVE domain containing 2)
- PRAME (PRAME nuclear receptor transcriptional regulator)
- PTGER4 (prostaglandin E receptor 4)
- PTP4A1 (protein tyrosine phosphatase 4A1)
- RGCC (regulator of cell cycle)
- SLC7A5 (solute carrier family 7 member 5)
- SULF1 (sulfatase 1)
- TPD52 (tumor protein D52)
- TRIB3 (tribbles pseudokinase 3)
- TSPAN13 (tetraspanin 13)
- TUBB6 (tubulin beta 6 class V)

Set: LJP006 LNCAP 3H-WYE-125132-3.33
